Organism: Homo sapiens
Source: Enrichr library Sciplex Drug Perturbation Signatures 2025
Set type: genes differentially expressed after treatment with a drug or compound
Resource: https://jaspar.elixir.no/

Up-regulated or higher (499):
AARS1, AATF, ABCC1, ABL2, ABLIM1, ABTB3, ACER2, ACLY, ACTN1, ACTN4, ACVR1, ADAM10, ADAM9, ADAR, AFF4, AHCY, AHNAK2, AKIRIN2, AKR1C1, AKR1C3, ALCAM, ALDH1A1, ALDH3A1, AMN1, AMOTL1,
ANKRD11, ANKRD30A, ANKRD33B, ANXA1, ANXA11, ANXA2, AP2M1, APBA2, AREG, ARHGAP18, ARHGDIA, ARIH1, ARL4C, ASAP1, ASCC3, ASPH, ASTN2, ATAD1, ATP2B1, ATRAID, ATXN10, AUTS2, BABAM2, BAX, BCL2L1,
BICC1, BLTP2, BMPR2, BNC2, BUD23, C1QBP, CALM1, CAP1, CAPN2, CAPZB, CAV1, CAVIN1, CCND1, CD24, CD81, CDC42, CDC42BPB, CDC73, CDK12, CDK17, CDKL5, CDPF1, CEBPZ, CELF1, CEMIP2,
CES2, CHD6, CLINT1, CLIP4, CMIP, CNOT1, COL5A2, COTL1, COX4I1, COX5B, COX7A2, CPLANE1, CPNE4, CRTAP, CSRP1, CST3, CSTB, CTNNBL1, CTPS1, CTR9, CTSL, CXCL5, CYB5R4, CYFIP2, CYTH3,
DAPK3, DAZAP1, DCBLD2, DDX54, DEK, DGKD, DHX32, DHX34, DKK1, DLGAP4, DNAH14, DNAJC5, DNM3, DOCK10, DPP9, DST, DSTYK, DTD1, DUSP3, DUSP4, DYNC1H1, DYNLL1, EEA1, EEF1D, EEIG1,
EFNA5, EGFR, EIF2AK4, EIF2S1, EIF3A, EIF3B, EIF3I, EIF4G1, EIF4G2, EIF5B, ENAH, ENO1, ENOX2, EP400, EPB41L1, EPHB2, EPRS1, EREG, ERH, ESF1, FAM107B, FAM13B, FAT1, FBN2, FBXO11,
FCGBP, FCHO2, FDFT1, FDXR, FGD4, FHIT, FLNB, FNDC3B, FOXO3, FRAS1, FRMD5, GALNT10, GAPDH, GCC2, GCNT3, GDF15, GHITM, GK5, GLI2, GLYR1, GNAI1, GNE, GNG11, GNPDA1, GOLGA2,
GOLGA4, GOLGB1, GON4L, GPC6, GPRC5A, GPS2, GRB2, GRIN2B, GSTP1, GULP1, H1-10, H2AC6, H3-3B, HAX1, HDAC3, HKDC1, HMGA1, HMGCR, HMGCS1, HNRNPA1, HNRNPR, HP1BP3, HPCAL1, HSP90AA1, HSP90AB1,
HSPA4, HSPA5, HSPA9, HSPB1, HSPD1, HSPH1, IDH1, IER3, IGF2BP1, IGSF11, IL18, INPP4B, IP6K2, ITGA2, ITGA3, KCNK6, KDM4B, KDM5A, KIDINS220, KIFC3, KIRREL3, KRT18, KRT19, KRT7, KRT8,
KRT81, KTN1, LARP4, LASP1, LDHA, LDHB, LGALS1, LGALS3, LMNA, LMO7, LRMDA, LRPAP1, LRRC59, LRRFIP1, MAML2, MAP1B, MAP3K2, MAP4, MAPK10, MARCHF4, MBD4, MBNL1, MBNL2, MCTP1, MDM2,
MEAK7, MINDY2, MKNK2, MMP24, MPHOSPH10, MRPL24, MRPS5, MRTFA, MSI2, MTDH, MVP, MYO1B, MYO1E, MYO5A, MYOF, NAV3, NDUFB2, NEMF, NF2, NFAT5, NFIA, NHS, NOLC1, NPAT, NPEPPS,
NPM1, NRCAM, NRG1, NRG2, NRIP1, NRP2, NSD1, NTN4, NXPE3, PA2G4, PANK1, PAPOLA, PAPPA, PARP6, PDCD6IP, PDHB, PFKFB3, PFKP, PFN1, PGPEP1, PGRMC2, PHF3, PHLDA3, PITX1, PKM,
PLAAT3, PLCD3, PLIN3, PLK2, PLOD2, PLXNB2, PMPCA, POLG2, POLH, POLR1A, POLR3A, POM121C, POTEF, PPFIBP1, PPM1D, PPM1H, PPP1R9A, PRAG1, PRKAR2A, PRKCA, PRMT1, PROSER2, PRPF6, PRSS23, PSMC5,
PSMD8, PTBP3, PTPRM, PTRH2, PWP1, R3HCC1L, RAB22A, RABAC1, RBM26, RBM39, RBMS2, REEP5, REXO2, RFX7, RGS17, RILPL1, RIN3, RMND5A, RNASEH1, RNF103-CHMP3, RNF187, ROCK1, ROCK2, RORA, RPF2,
RPL19, RPL23A, RPL31, RPL36, RPL5, RPL8, RPL9, RPLP1, RPLP2, RPS11, RPS14, RPS16, RPS18, RPS27A, RPS27L, RPS29, RPS3, RPS4X, RPS4Y1, RPS8, RRM2B, RSL1D1, RTN4RL2, RUVBL2, S100A10,
S100A4, S100A6, SAMD4A, SBNO1, SCAF1, SCRN1, SEC31A, SEC61B, SERPINE1, SF1, SGCD, SH3RF1, SHC1, SIL1, SIN3A, SLC2A1, SLC38A1, SLC39A8, SLC3A2, SLIT3, SMAD3, SMAD5, SMG6, SMIM29, SMURF1,
SNF8, SOCS5, SPATA17, SPRED2, SPTAN1, SPTBN1, SQSTM1, SRGAP1, SSB, STAT1, STAT3, STK10, STK32B, STK33, STOM, STYXL1, SYNE1, TAF7, TAGLN2, TANC1, TANC2, TBC1D5, TCF7L2, TEAD1, TENT2,
TFPI2, TGFA, TGFB2, TGFBI, TGM2, THSD4, TIGAR, TJP1, TKT, TM4SF1, TM7SF3, TMBIM6, TMCC1, TNFAIP8, TNFRSF10A, TNFSF15, TNPO1, TNS3, TOR1AIP1, TPI1, TRAM1, TRAPPC12, TRIB3, TRIM24, TRIM28,
TRIM56, TRIM66, TRIML2, TRIO, TSEN2, TSPAN15, TTC1, TUBA1B, TUBA1C, TUBB, TUBB4B, TXN2, TXNRD1, UBASH3B, UBB, UBC, UBE2H, UBE3D, UTP6, VCP, VIM, VPS13C, VPS26A, VPS53, VPS72,
WDFY2, WIPF2, WNT7B, WWC2, XPC, XPO1, XRN2, YBX3, YIPF5, YTHDF3, ZBTB35, ZC3H14, ZC3H15, ZC3H3, ZCCHC7, ZDHHC9, ZEB1, ZFP36L2, ZHX2, ZMAT3, ZMYND8, ZNF33B, ZNF766, ZSWIM6

Down-regulated or lower (500):
ASPM LUC7L DYRK1A BRAF JMJD1C RRAS2 CANX PRDX1 LRP1B GCLC YWHAQ COA3 PPIB SIPA1L3 UBR1 FGG MCM8 LIMCH1 SMARCC1 BAZ1B NUMB DCAF10 ZCCHC10 CFAP44 SVIL
WWTR1 DAPK1 HIPK2 NEIL3 NUP107 RSPO3 NR6A1 ZZEF1 ZNF652 NRF1 POLK NCAPD2 NUCB1 KDELR1 WDR20 MAP2K5 WDR72 KIAA1549 PARD3 NCOA7 CCDC138 ANLN RALGAPA1 PSD3 NUP98
CEP55 MACROD2 NCOA2 TNFRSF1A KANSL1 SRPK1 PM20D1 EXOC6B MLXIP KANK1 KATNBL1 GNAQ PIAS1 RBFOX3 SRSF4 SMC4 HDGF SHANK2 ZNF566 VPS54 LITAF PLCB1 CLSPN ZNF609 CUL3
USP34 SDCCAG8 NSRP1 UBE2V2 TMSB10 SLF1 RBM47 ENOSF1 STIM1 GAB2 PRC1 NLN ANKMY1 ATM TRAPPC9 PPP1R12B VMP1 NT5C2 ZFYVE16 ENSA AKAP12 NINL RNF216 PDE3A DNAJC7
RHPN2 SLC22A3 PTGR1 RPL28 RPL29 TADA2A MFSD6 DIS3L2 RALGPS2 KIF18B RSF1 WDHD1 FANCC NFE2L2 NCOA3 MUC5B ANKRD27 USP13 PRKCE CENPE NUDCD3 TUBGCP5 EML4 WDPCP BAIAP2L1
TAF1 CREB1 MLLT6 DIP2B LGR4 LMNB2 MIDEAS IGF1R ZFAND3 UBL4A AKAP9 CSGALNACT1 TBL1X GABRB3 NHSL1 FADS2 TRRAP CACNA2D1 MATR3 MEGF9 NRP1 RBPMS ARHGAP35 MON2 CKAP4
STIL ACIN1 CYP4F3 FANCI LARP4B NCEH1 TCF12 SP3 SMG1 ARID2 RREB1 ZFR TGFB1 ADGRE5 ANXA4 RALY NUCKS1 THSD7A PRKCSH MFSD11 SLC12A2 MTUS1 GDI2 FAF2 GSE1
CPLX2 PDS5A MFHAS1 SCAF11 UNK SPPL2A NR2C2 PLIN4 NUSAP1 LRP6 GLE1 PATJ NBEA POLR2A SLC2A3 BIRC6 CTSD ASAP2 PMS1 CALR ARID1B CSTPP1 KIAA0319L E2F3 KHDC4
ZBTB20 GPATCH8 IL6ST CKAP5 KNTC1 TP53 CNTNAP3B ATP1B1 CERS6 PRKDC PARPBP MASTL FILIP1 SNAP25 SMYD3 LDLR SYNE2 STRN3 RNF19A ARL15 FBL C5 NUFIP2 BICD1 TANK
SETD5 LPGAT1 TGOLN2 SEPTIN9 RAD18 MLEC RHEB CUX1 MEF2A PDE4D RAD51B CDKAL1 NAMPT ITGB1 CYP24A1 SIPA1L1 TP63 ORC3 SPATS2 AKR1C2 BRIP1 GINS1 PHGDH TUBD1 ACACA
ALG8 LCLAT1 FANCA HACD3 TFB2M ABCC3 HERC2 RAB10 PKP4 PPP6R3 ARHGAP26 GRAMD1A ZNF638 SERPINA2 TBC1D8 MYADM STT3B PRKD3 CDK13 FLVCR1 CNNM1 SLC7A5 CEP128 CACNA1D CSNK1A1
PRPF3 APTX CLDN2 RBM6 KDM4C PCDHB16 NFE2L1 BPTF GSTCD VKORC1L1 ADIPOR2 HECW1 CPT1A CDC27 IGFBP4 PHF21A CAMK1D MRPL13 ANKRD44 SEPTIN6 HNRNPF KIAA1958 MUC5AC FAR1 ZNRF3
CTDSPL RHOBTB1 MELK AKT3 IGF2BP3 PPP4R1 PDLIM5 SSH1 PLS3 NR2F2 PDE8A ITGA6 TPM4 PLD5 TSC22D1 SLC38A10 RRM2 ATP2A2 CDCA2 CYRIB NPLOC4 MUSK DNAJC22 ZFHX3 MKI67
NSMCE2 ERC1 TMOD3 FAF1 PRTG METTL15 PER2 LRP10 TOP2A SYNRG CSPP1 MAN2A1 HIP1 GPX2 GCNT2 ROBO1 ANKRD17 HSP90B1 RABGAP1L PTBP2 POLA1 NOTCH3 KPNB1 DCAF7 ERCC6L2
FN1 PDE10A PHC3 KIF14 OS9 NBAS KAT6A ERC2 ARHGEF28 CENPP TRA2A SSH2 ATAD5 ABCC2 ATE1 RAB1A AKAP13 AGR2 TTC7B MIER1 SAE1 MED13L SLC20A2 ECE1 LRPPRC
TACC1 MCU CAMK2D HSD17B11 DHDDS ACER3 ARRB1 NFATC2IP GPR135 GLIS3 KLF5 DOCK4 AKAP8 TPX2 RERE FOXK2 RRBP1 PHACTR2 RPN2 CENPI UIMC1 AOPEP MYO10 ARHGAP21 ARHGAP11B
SLC23A1 GRAMD1B ERRFI1 LRP8 BCAS3 RNF213 TMTC2 CA12 KNL1 NCOA1 KIF11 IQGAP1 TAF15 EPS8 GMDS USP24 SPIDR FBXO17 PTPN12 GPR107 CENPF SCD CP PTP4A2 PDE4B
ADAMTS10 KIF13A SBF2 MPHOSPH9 CNTN1 CRK ECT2 PTGS2 HGSNAT CENPK SYT1 PPP3CA EIF4A1 YIF1B NLK RSL24D1 ARB2A DNM1 MZT2A DGKH MBTD1 MAP3K20 PEAK1 NEO1 ST6GAL2
TMPO BSG TNRC6B POM121 PPCDC ATAD2 BRCA1 LRP5 BRI3BP DTL RPS7 TMED3 PLCH1 UBE2R2 TMEM87A RAPH1 ZRANB3 CLIP2 PPP1R12A CLASP2 DOCK5 CMTM4 BCAP31 TNRC18 AKR1A1
ANKLE2 SMAD6 TTL ELMO1 R3HDM2 POC1B GEN1 NOP58 NCOR1 NFATC3 WWOX DTNBP1 RFC2 RFWD3 PCDH9 TOPBP1 CD99L2 CBX5 CLU VKORC1 PKN2 GARRE1 MED13 NSD2 RAB6A

Set: A549 EPOTHILONE A 10UM 24H
